TAK-901_HepG2/C3A
Homo sapiens, Harmonizome dataset Tahoe Therapeutics Tahoe 100M Perturbation Atlas

TAK-901 perturbation in HepG2/C3A cell line (Tahoe Therapeutics)

Set type: drug perturbation
Association: gene-drug perturbation associations by differential expression of gene following drug perturbation
Measurement: gene expression by RNA-seq

Increased expression (100):
- IGF2 (insulin like growth factor 2)
- AKAP12 (A-kinase anchoring protein 12)
- GPC6 (glypican 6)
- PDLIM5 (PDZ and LIM domain 5)
- SVIL (supervillin)
- HIVEP2 (HIVEP zinc finger 2)
- DST (dystonin)
- FAM107B (family with sequence similarity 107 member B)
- SAMD4A (sterile alpha motif domain containing 4A)
- DCBLD2 (discoidin, CUB and LCCL domain containing 2)
- ITGA2 (integrin subunit alpha 2)
- LPP (LIM domain containing preferred translocation partner in lipoma)
- IGFBP1 (insulin like growth factor binding protein 1)
- PLOD2 (procollagen-lysine,2-oxoglutarate 5-dioxygenase 2)
- EXT1 (exostosin glycosyltransferase 1)
- ENO1 (enolase 1)
- ASPH (aspartate beta-hydroxylase)
- CRIM1 (cysteine rich transmembrane BMP regulator 1)
- PITPNC1 (phosphatidylinositol transfer protein cytoplasmic 1)
- FRMD5 (FERM domain containing 5)
- FOXP1 (forkhead box P1)
- VEGFA (vascular endothelial growth factor A)
- ATXN1 (ataxin 1)
- ANKRD1 (ankyrin repeat domain 1)
- ZBTB20 (zinc finger and BTB domain containing 20)
- GRB10 (growth factor receptor bound protein 10)
- VCL (vinculin)
- FAT1 (FAT atypical cadherin 1)
- ABTB2 (ankyrin repeat and BTB domain containing 2)
- GBE1 (1,4-alpha-glucan branching enzyme 1)
- ITGAV (integrin subunit alpha V)
- DSPP (dentin sialophosphoprotein)
- KYNU (kynureninase)
- LIMS1 (LIM zinc finger domain containing 1)
- PAWR (pro-apoptotic WT1 regulator)
- TRIO (trio Rho guanine nucleotide exchange factor)
- APLP2 (amyloid beta precursor like protein 2)
- FLNB (filamin B)
- ITGB1 (integrin subunit beta 1)
- SRGAP1 (SLIT-ROBO Rho GTPase activating protein 1)
- INTS6 (integrator complex subunit 6)
- VMP1 (vacuole membrane protein 1)
- SLC38A2 (solute carrier family 38 member 2)
- MYH9 (myosin heavy chain 9)
- MCL1 (MCL1 apoptosis regulator, BCL2 family member)
- AFF1 (ALF transcription elongation factor 1)
- BCL2L1 (BCL2 like 1)
- AHSG (alpha 2-HS glycoprotein)
- EHBP1 (EH domain binding protein 1)
- PLIN2 (perilipin 2)
- ITGA6 (integrin subunit alpha 6)
- ASAP1 (ArfGAP with SH3 domain, ankyrin repeat and PH domain 1)
- SMURF2 (SMAD specific E3 ubiquitin protein ligase 2)
- GMDS (GDP-mannose 4,6-dehydratase)
- DIAPH1 (diaphanous related formin 1)
- RASA2 (RAS p21 protein activator 2)
- SLC20A2 (solute carrier family 20 member 2)
- HPCAL1 (hippocalcin like 1)
- MBNL1 (muscleblind like splicing regulator 1)
- ARIH1 (ariadne RBR E3 ubiquitin protein ligase 1)
- GLIPR1 (GLI pathogenesis related 1)
- CSGALNACT2 (chondroitin sulfate N-acetylgalactosaminyltransferase 2)
- EEF2 (eukaryotic translation elongation factor 2)
- ERN1 (endoplasmic reticulum to nucleus signaling 1)
- MBNL2 (muscleblind like splicing regulator 2)
- PALLD (palladin, cytoskeletal associated protein)
- MAST4 (microtubule associated serine/threonine kinase family member 4)
- POTEF (POTE ankyrin domain family member F)
- UBASH3B (ubiquitin associated and SH3 domain containing B)
- RAB3B (RAB3B, member RAS oncogene family)
- ZSWIM6 (zinc finger SWIM-type containing 6)
- PRKCA (protein kinase C alpha)
- SYNE1 (spectrin repeat containing nuclear envelope protein 1)
- CNKSR3 (CNKSR family member 3)
- GCLC (glutamate-cysteine ligase catalytic subunit)
- MACF1 (microtubule actin crosslinking factor 1)
- CLIC4 (CLIC family member 4)
- LMO7 (LIM domain 7)
- KRT8 (keratin 8)
- FN1 (fibronectin 1)
- NABP1 (nucleic acid binding protein 1)
- KRT18 (keratin 18)
- TMSB10 (thymosin beta 10)
- LARGE1 (LARGE xylosyl- and glucuronyltransferase 1)
- SLC9A1 (solute carrier family 9 member A1)
- ZFAND3 (zinc finger AN1-type containing 3)
- ASAP2 (ArfGAP with SH3 domain, ankyrin repeat and PH domain 2)
- RSU1 (Ras suppressor protein 1)
- BRD2 (bromodomain containing 2)
- B2M (beta-2-microglobulin)
- PTPRK (protein tyrosine phosphatase receptor type K)
- RAI14 (retinoic acid induced 14)
- MKLN1 (muskelin 1)
- EEF1A1 (eukaryotic translation elongation factor 1 alpha 1)
- FERMT2 (FERM domain containing kindlin 2)
- AGAP1 (ArfGAP with GTPase domain, ankyrin repeat and PH domain 1)
- MCU (mitochondrial calcium uniporter)
- RAD51B (RAD51 paralog B)
- SRRM2 (serine/arginine repetitive matrix 2)
- SP100 (SP100 nuclear body protein)

Decreased expression (100):
APOB, SERPINE1, GPC3, ACSL4, ELL2, FNDC3B, ITPR2, VPS54, A2M, FBF1, TPT1, EML4, TRIM26, RBM39, GPAM, LRMDA, MBNL3, CFB, MAN1A1, RALGAPA2, SLC6A14, SCD, MDM2, AFDN, LRRTM4,
UBE2D2, KDM7A, HSPD1, TM4SF1, ITIH2, HLF, NCOA7, SDC4, MALT1, FOXN3, ABCA1, RPS24, ZMYND8, SORL1, NKD1, RNF19A, RRBP1, ABCA5, IGF2R, HIF1A, PTPN12, PUM2, MAP4K4, ACSS3, ROBO1,
ARFGEF2, KDM3A, TFPI, MTUS1, SOS1, ZNF292, MAP3K2, WDR45B, B4GALT5, C3, PNRC1, OSMR, SELENOP, TUT4, SLC7A2, SNTB1, TAX1BP1, TMEM51, ANKRD10, MARCKS, NIPBL, DENND4A, RPS8, GNAS, ZSWIM5,
ARL6IP1, ANGPTL8, ICAM1, MLLT10, NFIA, SOD2, TLK1, OGA, TM9SF3, NUCKS1, RPL12, ARID3A, PHYHIPL, NPR2, RBM25, PEG3, NPEPPS, RPLP1, RPL34, CD2AP, WAC, RPLP0, CHD6, MATR3, ARL5A
